Organism: Homo sapiens
Source: Harmonizome dataset LINCS L1000 CMAP Chemical Perturbation Consensus Signatures
Set type: small molecule perturbation
Association: gene-small molecule associations by differential expression of gene following small molecule perturbation
Measurement: gene expression by L1000 assay

Increased expression (387):
DNAJB12, NCDN, MTMR10, ASCL2, RGS12, INSL6, POU3F3, TEAD4, HTR1B, RBMY2FP, CLN6, PSORS1C1, SEC14L3, STK10, SMG6, IRF2BP1, CNOT3, ABCC8, NR5A1, GRID2, GNRH2, GALNT10, PLA2G6, NDOR1, H3-4,
FOXD3, RORB, ARSL, RBCK1, JPH3, SGSM2, PRKCE, SCRT1, NECTIN1, ACTN3, CHRM4, FSHR, PITPNM3, FGFR4, SH2B2, RCVRN, ALLC, DDX41, SUPV3L1, APBA3, TBC1D17, LGALS13, ACVRL1, HIC1, POU4F3,
ANAPC2, PCIF1, NPBWR2, CC2D1A, SAP30L-AS1, SCN7A, OR10J1, VAC14, UTF1, CHRNA4, DNMT3L, BCAT2, RPIA, SHH, IFNA1, OR2J3, SF3B4, SNAPC4, SPMAP2, FOXH1, EWSR1, GSC2, AREL1, NEUROD2, UNC93A,
CACNG4, TIMCC, GRIN2D, ARHGEF11, TEX261, KRT84, OR1G1, TMEM214, MISP, RHBDL1, ADAM11, CLDN11, TNFRSF25, ADGRE1, PRICKLE3, GRIK3, ZNF407, DIAPH2, TSSK2, OMP, TSSK1B, INTS1, PLXNA1, MIA2, PGPEP1,
ARSA, GDF3, THAP4, ADGRV1, LRRC3, TDRKH, UBTF, PLXNB2, PCDHGA3, PRAMEF11, LGALS14, PPP2R3B, GJA5, CAPRIN2, PPP1R37, FRMPD1, AGBL5, CFTR, NEUROG2, OR11A1, PA2G4, CDKL5, POU5F1P3, POU6F2, PLEKHH3,
ROS1, DDX42, ASB4, SPICE1, DCTN1, OPRD1, TSBP1, TPRA1, FBXL18, GUCY2F, AVEN, FOXM1, HIF1AN, CCAR2, PRSS50, TFE3, PTGER1, SF3A2, SLC25A42, NUAK1, EMX1, PRR15L, G6PC3, CRYBG1, HOXB8,
CLSTN2, TNFRSF8, PLXND1, KMT2B, PLA2G2E, SLC24A2, OCM2, PHLDA3, POLRMT, TRAPPC12, OR1A2, ANXA9, REXO4, STRN4, SMARCAL1, CPNE6, AURKB, TUBG1, DNAJC11, PTTG2, NTN1, AMH, AICDA, BCAS3, OR10C1,
MRPL41, GPR39, SUPT6H, PLSCR2, SMC1A, VHL, MED22, TRAPPC8, CFAP46, WWP1, KLF13, KDM4A, DHX34, APOL5, KRTAP1-3, DCAF15, TSSC4, CATSPERG, GLRA3, HTT, PSME3, ZNF668, PCDHGC3, KCND1, DLGAP4,
C1orf216, CCR3, SCAMP4, HCG9, SOX21, PEX5L, BCL2L1, EXTL1, OXCT2, CA1, LIN28A, TRIM3, HNRNPAB, XAB2, H2BC14, PPEF1, SCN8A, CDC42BPB, SYNGR4, ANGPT4, IFNA8, LENEP, NARS1, EBI3, OR6A2,
SCN11A, SORL1, PDLIM7, JMJD4, SGSH, ATRNL1, GRINA, CYP2U1, BMP8B, LILRA1, CNNM3, PRRC2A, DAGLA, DRD4, EGR1, SHROOM2, GTSE1, PF4, CA5BP1, ADGB, GRIK4, GALR1, TEX28, RHBDF1, GAS2,
TGFBRAP1, TNIP1, WT1-AS, PIP5K1C, H2AP, RNF25, POLR3C, RUNX1, DHX30, IZUMO4, CHRM2, CARM1, HOXD1, PCDHGA1, FFAR2, BABAM2, FOXD2, TROAP, PIDD1, TNIP3, DGCR8, SMG7, MYRIP, LINC00574, HARS1,
PPRC1, ASPA, SLC8A1, DOT1L, ETV4, APOBEC3A, FXN, CDON, USP27X, MAPK7, EIF3B, GUCY2C, GAS8-AS1, CAD, ZNF391, MVK, SOX1, CALCR, NECAB3, BMP15, PITX3, MED16, ONECUT2, TULP2, BPESC1,
THPO, BTNL2, MLLT1, CACNB3, GRK4, H1-5, KCNJ1, CDX4, ZYX, LILRP2, MAPK8IP1, MAPK8IP2, ZNF205-AS1, ST8SIA2, SOX13, GALNT6, KANSL3, PRMT2IP, ZNF480, KCNV1, H1-3, C22orf31, FBXL6, INSL3, NOX3,
HTR3B, GP9, LRTM1, CASKIN2, SCLY, SCN1B, NUP62, AMACR, KCNK12, DRAM1, TNP2, TNPO1, IFITM2, DKC1, ASIC3, KCNMB2, DPPA4, SLC2A4, SRRT, TREX2, PRR36, SARS1, CREB3L1, IL20RA, PIN1P1,
CBX2, MAP4K2, IFI35, SYNPO, ZNF544, TP73, TCHH, CHRND, DISC1, MAN2C1, GSTM5, KIR2DL1, ZNF142, IFNW1, EXOC3, KCNH1, ZNF81, MLN, HSPBP1, ZNRF4, NR4A1, GPR176, KCNE1, BTBD18, MAP3K11,
GALNT8, ATP8A2, PLXNB3, PES1, SOX12, ADM2, FOXRED2, SLC4A10, FOXB1, EFNA2, CROCC, ABO

Decreased expression (217):
PRCP, SLC25A40, CCL13, MPC2, MARCHF7, POT1, CALU, LRRC1, RAG1, FCGR2B, RPL39L, CTLA4, EIF3I, F13A1, NDUFB2, EIF1B, MS4A4A, CD180, MYCBP, FOLR2, LMBRD1, HLA-DRB1, HLA-DMB, LIG4, LAMTOR3,
SMAD5, SELENOT, DAZAP2, COQ3, RNFT1, PLCD1, ATG12, ATP1B1, PRPF18, RHEBP1, NIPSNAP2, UQCRC2, COX11, NMD3, CFAP20, SMIM8, DLAT, GNAI3, SCAMP1, TMEM14B, MFN1, TMEM248, MLF1, DBR1, PTPRM,
LAIR1, HLA-DPA1, ABITRAM, S100B, CLDND1, MAGEH1, TWSG1, TGDS, LAMTOR5, ITM2C, CAPZA2, SPCS1, BCL7B, ADPRM, MPHOSPH6, SDHD, TINF2, NUP205, MARCHF5, SNX3, SNX2, RCHY1, ZNF426, IFT52, MS4A6A,
ARPC5, SDHB, PGGT1B, TSPAN31, SELENOF, CHIC2, H1-6, USP15, RBM7, HHEX, DPY19L2P2, DRC9, MYL6, RAB40B, TRMT11, EGLN1, CFAP70, PIGC, NFYA, MAPKAPK5, TRAPPC2L, HLA-DMA, TOX3, ADK, CRYZL1,
RAB1A, ZNHIT1, ALX1, HACD1, B3GNT2, ARPC1A, EZH2, SLCO2B1, BTN2A2, RER1, RINT1, CHCHD2, MPP1, ATP2B4, TLR1, A2M, DUSP10, COPB1, ATG5, MITF, CCNG2, FIG4, CEP43, VPS26C, TAF12,
BEX4, PRKCB, RAMP1, ACAT1, HAMP, CGRRF1, RIOK3, PPP1CA, DPM1, RGS10, HDHD5, SIAH2, NCKAP1L, RNF13, PHYH, TSFM, SRPK2, STX7, KCNE4, SDHAF3, FDX1, PTPN22, MCM2, ZNF529, HAND2-AS1,
RNF14, AK2, ADRB3, METTL8, MOB4, ACVR2B-AS1, RNASE6, PNRC1, OSBPL1A, PSMB3, RBX1, MGST3, RRAGA, CD53, SCP2, PDE6D, CAPN7, THAP1, ZNF224, EED, ATP5MG, GDE1, CSRNP3, UBA6, MPC1,
COMMD10, POLR2G, ABHD18, TESC, ASPH, PDSS1, GTF2H5, MRPS33, MTERF1, SCFD1, PSMA1, HSF2, PRPF39, OMG, PSD3, IRAK4, UGP2, ZNF143, PIGK, PLTP, AP3B1, SSR1, TNFAIP8, ETFA, LINC00339,
VSIG4, HIPK3, PHYHIP, TMEM38B, NEDD8, LSM3, AKTIP, GPN3, CD2, SPP1, TPD52L1, TEFM, AGK, RAB3GAP2, HERC3, PDCD6, NMB

Gene list: BRD-K69854611
